Set: CRCGN017_MCF10A.TP53.M_24H:L01
Species: Homo sapiens
Database: Harmonizome dataset Carcinogenome Chemical Perturbation Carcinogenicity Signatures
Description: o-nitrotoluene 100.8 um perturbation at 24 h in MCF10A.TP53.M (Carcinogenome)
Set type: small molecule perturbation
Association: gene-small molecule perturbation associations by differential expression of gene following small molecule perturbation
Measurement: gene expression by L1000 assay

Increased expression (95):
KLHL21 LAGE3 CNRIP1 MAPKAPK5 ST3GAL5 WIF1 ATP6AP1 KLHL9 IGHMBP2 TOR1AIP2 FAM50A TMEM134 IDH3G CAPNS1 ATP5IF1 LGSN DCTN3 F8A2 SRSF9 GALNT11 MELK SNRNP35 CDK2AP1 ACAA1 CKAP2
ERCC5 S100PBP WASHC3 PPP1CA RNF34 NAA15 HMGN3 AACS SF3B5 PRKAG1 FOCAD TENT5A RPL39 AGR2 YTHDF2 COXFA4 COX6A1 ARL5A DYNLRB1 WSB2 DENR QPRT RINT1 SSH3 PEBP1
CDIPT SLC25A2 EOLA1 GLB1 ARPC3 UNC119B RETREG3 SPTSSA IFT52 MAN2B2 HAPSTR1 PSMB4 DDX10 CAPN1 ATP5ME KRT10 PRKCZ DPP3 ISCU TAF15 COQ8A RAB5IF EMD APOBEC3C AP5M1
COX6B1 ANXA8L1 ANXA6 COX8A CKS2 RNF113A FBRS EEIG1 CDKN1C RPS23 UBL4A DYNLL1 NDUFS5 FKBP9 TDG PTMA IRAK1 MLYCD ARPC1B DDX54

Decreased expression (131):
CDC20, HACD3, CTNND1, CRK, CD320, IFRD2, G3BP1, C2CD5, SHC2, ANTKMT, RAI14, C1QBP, ZNF232, CCRL2, KDM3A, TRABD, FZD4, GDPD2, APEH, ANG, CCN2, AQP9, FHIT, ANOS1, BYSL,
TBX2, PRUNE2, RAB3B, ADH1C, GDF3, MOCS3, SDC1, EDC3, GABBR2, PCCB, MBOAT2, TNFAIP6, ZSCAN26, MPDU1, DCAF10, IL33, RAB23, IFNAR1, IFNB1, ACSS3, YWHAE, RLN2, ZNF287, ZNF276, APOC2,
SLC16A2, CNNM4, RPRD1A, PLA2G2E, SALL2, IL10RB, PCDHGA1, HLX, NCLN, CSF2RB, HPX, COG7, DOCK4, TLR4, LTC4S, PAX6, PECAM1, NRXN1, MYCT1, RARRES2, PSMC3, RFPL3, SCG2, CTSD, MMRN2,
KANK3, RFNG, CFHR5, SLC17A5, MAGI1, CLIC5, IL9, FLOT1, PRRX1, DOK5, TLN2, MAN2C1, ARL4C, KATNBL1, NME6, GPR176, FCGR2A, CDS2, ID3, ATP11B, ZNF253, GAS1, PPEF1, PTPRK, VARS1,
ADH1A, AMOT, CTCF, ZNF91, NCF4, CD300A, CD93, TTLL12, IFNGR2, BUB1B, FKBP4, RMDN3, LYPLA1-TCEA1, RABEP1, POLRMT, CXCR1, IRF1, PCDH8, MMD, EXO5, C5AR1, ACVRL1, BMX, MFNG, CPSF7,
GUCY1A2, IL15RA, AMBP, RGS11, VNN2, RNF123
